Organism: Homo sapiens
Source: Enrichr library Gene Perturbations from GEO
Set type: genes differentially expressed after knockdown, knockout, mutation or overexpression of the named gene
Resource: http://www.ncbi.nlm.nih.gov/geo/

Up-regulated or higher (273):
ATP5F1C EEF1G SDSL MAL2 CIRBP NOP53 SRP14 GNL3 TMEM205 HSD17B4 SARS1 STEAP2 SLC9D1 CBS GDF15 SLC25A6 COX7C IMPDH2 KRTCAP2 GAGE12B PRKD1 PRDX5 SEC11A RPL30 RPL39
HMGN2 LONP1 SRSF8 EEF2 NDUFA3 RAB11A PPIAL4A GAGE2B RPSAP9 CBX4 RPL23 RPSA CEBPG FTH1 NUPR1 SIAH1 TAX1BP1 PRUNE2 PCK2 MT1A GUK1 CAMK2N1 GAGE12E ANXA2P2 QARS
STT3A USO1 MDH2 RACK1 SLC31A1 RPL35A RPL11 ACKR3 TP53INP1 HEBP2 ODC1 TOR1AIP1 BRI3 MT1G RPL32 SEL1L3 PCCB SQSTM1 PARK7 TARS1 RPL15 RCN1 ATF4 CLDN7 RPL21P28
GARS1 MARS1 ADM2 H2AC25 H2AC19 RPS19 TRAM1 TALDO1 RPS9 RPL41 TPT1 COXFA4 FLJ43681 NDUFA11 SPINT2 RPL18 HDDC2 RPL13AP5 TMEM123 TMED10P1 GHITM RPL5 EIF1 HIGD2A ACTG1
TMEM14C BEX2 TXNIP RPS13 MT1X COPB1 PSAP CLIC1 GPT2 DNASE2 IDH1 PRAC1 MYL12B PPA2 ETFDH RPL35 SPIRE1 PSAT1 COX5B SRXN1 ASNS ARL6IP1 HINT2 BEX3 MIF
SEC11C MAPK6 DENND11 FAU AMY1C ATRAID NME1-NME2 GOT1 FTL RPS8 RPL7A GAGE5 MTHFD2 GPX4 PGD PPP2R2A TRIB3 ALDH3A2 WARS1 UBXN1 EMC4 SNHG8 C1QBP RABGGTB RPL27A
EIF4B SHMT2 COX6C COX4I1 PCID2 RSL24D1 PLIN3 IRF2BPL PRDX1 PHGDH SLC3A2 NDUFB3 CHLSN SOD1 EIF4A2 NPC2 RPL10A AARS1 ATP6V1A ECH1 PABPC1 ARHGEF2 BNIP3 SLC7A11 YARS1
TXNRD1 COX7A2 ACAT1 DDC MKRN1 OGA CAMLG AP1S1 RAB7A NBDY COPA S100P NCAM2 SLC38A2 RPS15 EPHX1 ELOB PLRG1 STRAP MARCKS CHPT1 LRP10 SSR4 SEMA6A ZNF419
RPS17 DDIT4 ATP6V0E1 COPE TMEM179B XBP1 CEBPB RPS18 TMEM230 HAX1 GAGE12H SNHG32 CPNE3 CFAP68 HSPA9 DAZAP2 NDUFB8 MT1H MAT2A RPL17 SMIM14 NDUFAB1 HINT1 RPS2 FOXA1
LMO4 ATF5 ATP5F1E COQ5 TRMT5 ARL6IP5 SEC61B RPS3A FKBP11 SELENBP1 IFITM3 RPAIN HNRNPA1P33 JUND TKT XPOT NDUFA1 ERGIC3 DANCR BUD31 RPS20 MT1F SLC7A1 CALM2 RPL3
RPL12 EPRS1 DDIT3 BAMBI EPB41L4A-AS1 UQCRBP1 SLC44A1 THOC7 ITM2B RPL13A CTNNA1 RPLP0 RPL38 LASP1 C12orf57 NARS1 RPL8 MOCOS MT2A STC2 TMBIM4 ZFAND5 COBLL1

Down-regulated or lower (327):
UBE2M, GAGE12I, NUDC, SNRPF, ZNF430, SLC45A3, HMGCS1, MAP2K1, RMI2, TXLNA, C11ORF48, TOMM40, POLR1C, CHCHD4, CD81, FDFT1, CENPB, PEBP1, MRPS11, GAGE12C, CENPN, MPC2, MTCH1, TUBA1C, RPL13AP20,
RAB5IF, PGRMC1, EXOSC9, RPS24, NME1, MRPL36, TXNDC17, MCM2, RRM1, RPL31, GJC1, HSP90AA1, RANBP1, ZMAT3, SNRPA1, RPL36, GINS2, HPS6, LILRB1, FEN1, ORC6, MRPL37, MRPL32, CFL1, MSH6,
PCBP1, FN3KRP, TOMM5, ROCK2, DNMT1, OAZ1, RPS25, CKB, STK39, EEF1A2, DAD1, HNRNPAB, XPNPEP3, PSMB5, POLE3, SDF2L1, ENO1, CTXN1, ATP5MF, ATP5F1B, DDX5, PRC1, UTP4, CMBL, SLIRP,
PIK3R2, TUBB, LRRC74BNL, NIFK, EMC7, H3P6, SAT1, RPL29, RPL4, TMEM97, CS, MCM7, FARSB, CDC20, RAN, RRP7BP, H4C3, RPL27, RPS10, MYL6, SEPTIN9, H3-3A, TMX2, PPA1, IMP4,
CYC1, SNRPD2, CYB5A, TOMM7, PNP, POTEF, CSE1L, MRPL17, CDKN1A, STIP1, CCND1, PDE4C, PDXP, GTPBP4, COX8A, H2AZ1, DEGS1, PITX1, GABPB2, CDC45, NUCLEOLIN, CKS2, SLC25A5, ATAD2, TFRC,
TK1, ATP5F1A, SRRT, TPI1, CNDP2, HSPA8, LOC729603, COX5A, APEH, THEM6, C19orf48P, PA2G4, HES4, RPS14, UBE2T, DHX15, CLPTM1L, RPS11, CCND3, EIF3E, SAC3D1, CDC37, RPL7L1, PPP2CA, RPL18A,
NUP62, YWHAH, ATP5F1EP2, PFN1, LDLR, AKR1D1, MCM6, SRRM2, GSPT1, GGA1, EBNA1BP2, PSMB6, UQCC2, BMS1P1, DNAJA1, SNAR-A1, PCLAF, POLR2H, ATP5PD, CDK1, AFG3L2, TNPO2, VDAC1, SNRPB, FBL,
VDAC3, NOP10, RPLP2, RASSF7, ATP6V0E2, SCD, RPS26P11, COPS3, BOP1, GLO1, PTRH2, TRABD, UBB, DBI, CCNI, STRA13, HNRNPD, TOMM6, PPT1, PDCD7, NFIX, MCM4, ERAP2, BCYRN1, SNRPG,
IL18, NHERF1, LMNB2, MRPS17, EXOSC3, HSPA1B, BZW2, SLC16A12, MRPL50, ABCF1, H2BC12, DDX39A, MRPL18, SS18L2, MSH3, HES6, MRPS12, SRM, TBCA, DHCR24, PSMC1, FAM177A1, TMPRSS2, NCLN, CYB5B,
PPP1CC, CKLF, UQCRH, ACTB, KLK4, SF3B4, SNORA61, GTF3A, UQCRFS1, SRSF1, MDH1, RPS27A, LILRB3, UQCRQ, APRT, KCNH6, ATP5PF, HSPH1, SMARCA4, PSMA4, KIF22, LRRC26, RPS3, COX6B1, RPLP1,
GNL2, TUBA1B, LSM2, EIF3I, RPS27, ZNF674, CCR6, DCTPP1, SURF6, EIF4A1, IMP3, ATP1B1, PSMC2, RRP36, GLRX5, PTBP1, DNAJC8, TMED3, LSM4, PRICKLE4, GAGE12J, FKTN, DCXR, PUF60, POLR3K,
FASN, PGAM1, CDCA5, DNAJC9, HSP90AB1, RPL24, BRIX1, DDT, TMEM109, TUBB4B, POM121C, PSMA5, NDUFV2, CCDC86, TDG, PAQR4, PSMB1, ITPK1-AS1, GAPDH, TXN, HSPB1, TCAF1, KPNB1, RPS7, MRPL41,
LSM1, GEMIN4, DKC1, MCM3, ZNF14, PHB1, CMC2, CDK4, TIMM21, TIMM23, NOP56, ACACA, LDHA, TMEFF2, TUBA1A, SRSF2, DNAJA2, RPS6, EHF, PARP1, TUBG1, SLC33A2, RN7SL1, RANGAP1, PAXX,
TYMS, NKX3-1

Set: OGT small molecule inhibition human GSE44624 sample 1834
Study: GSE44624
